Gene list: LJP005 HS578T 24H-TGX-221-0.12
Species: Homo sapiens
Database: Enrichr library LINCS L1000 Chem Pert
Set type: genes differentially expressed after treatment with a drug or compound
Resource: https://clue.io/

Up-regulated or higher (42):
- CCN2 (cellular communication network factor 2)
- LYZ (lysozyme)
- DPP4 (dipeptidyl peptidase 4)
- CFB (complement factor B)
- STEAP1 (STEAP family member 1)
- PDZK1IP1 (PDZK1 interacting protein 1)
- BID (BH3 interacting domain death agonist)
- ALCAM (activated leukocyte cell adhesion molecule)
- TMEM47 (transmembrane protein 47)
- APOD (apolipoprotein D)
- TNS1 (tensin 1)
- CSTA (cystatin A)
- FADS1 (fatty acid desaturase 1)
- ADA (adenosine deaminase)
- SULT1C2 (sulfotransferase family 1C member 2)
- KRT15 (keratin 15)
- S100A9 (S100 calcium binding protein A9)
- CFD (complement factor D)
- APOC1 (apolipoprotein C1)
- SERPINB1 (serpin family B member 1)
- FEZ2 (fasciculation and elongation protein zeta 2)
- TSPAN13 (tetraspanin 13)
- WASF3 (WASP family member 3)
- LAMB2 (laminin subunit beta 2)
- LGALS3 (galectin 3)
- TFF1 (trefoil factor 1)
- NQO1 (NAD(P)H quinone dehydrogenase 1)
- PYCARD (PYD and CARD domain containing)
- RALGDS (ral guanine nucleotide dissociation stimulator)
- DHRS2 (dehydrogenase/reductase 2)
- SPTBN1 (spectrin beta, non-erythrocytic 1)
- ID2 (inhibitor of DNA binding 2)
- ALDH2 (aldehyde dehydrogenase 2 family member)
- DUSP22 (dual specificity phosphatase 22)
- S100A8 (S100 calcium binding protein A8)
- DHCR24 (24-dehydrocholesterol reductase)
- LCN2 (lipocalin 2)
- TPD52L1 (TPD52 like 1)
- CXCL5 (C-X-C motif chemokine ligand 5)
- KRT14 (keratin 14)
- FHL1 (four and a half LIM domains 1)
- FADS3 (fatty acid desaturase 3)

Down-regulated or lower (23):
- AURKB (aurora kinase B)
- BRCA1 (BRCA1 DNA repair associated)
- CCNE2 (cyclin E2)
- CXCL14 (C-X-C motif chemokine ligand 14)
- DTL (denticleless E3 ubiquitin protein ligase adapter)
- FBXO21 (F-box protein 21)
- FCGR1BP (Fc gamma receptor Ib, pseudogene)
- FOSL1 (FOS like 1, AP-1 transcription factor subunit)
- FOXM1 (forkhead box M1)
- GALNT3 (polypeptide N-acetylgalactosaminyltransferase 3)
- GBP1 (guanylate binding protein 1)
- GINS2 (GINS complex subunit 2)
- LMNB1 (lamin B1)
- MAFB (MAF bZIP transcription factor B)
- NET1 (neuroepithelial cell transforming 1)
- PCSK1 (proprotein convertase subtilisin/kexin type 1)
- PHLDA1 (pleckstrin homology like domain family A member 1)
- PLAC8 (placenta associated 8)
- POLE2 (DNA polymerase epsilon 2, accessory subunit)
- PSPH (phosphoserine phosphatase)
- RFC2 (replication factor C subunit 2)
- SCNN1A (sodium channel epithelial 1 subunit alpha)
- TNFRSF21 (TNF receptor superfamily member 21)
